Organism: Rattus norvegicus
Source: Enrichr library DrugMatrix
Set type: genes differentially expressed in rat or human cells and tissues after a compound
Resource: https://ntp.niehs.nih.gov/drugmatrix/

Up-regulated or higher (320):
Gda, Rps11, Tmed7, Mtus1, Gask1b, Mrps23, Psma2, Hmgn3, Napa, Pecr, Serping1, Smpd1, Aldh3a1, Sptbn1, Tnni3, Rheb, Gpihbp1, Micos10, Arl6ip5, Csde1, Atad1, Glod5, Adora3, Maf1, Ciao2b,
Timm10, Tmod1, Hibadh, Slc35f5, Mrpl11, Aasdhppt, Vdac3, Tfam, Rpl23, Pcbp1, Plekhb2, Ackr3, Ppif, Fat1, Pccb, Slc16a1, Med20, Rps10, Cox18, Clic4, Cs, Plpbp, Tfrc, Mrpl15, Ube2j2,
Pkig, Mavs, Bola3, Plpp3, Psmd2, Sln, Rbpms, Ppm1b, Klf4, Slc25a4, Cox7b, Arl2bp, Klhl7, Rnase4, Pnpla2, Auh, Adprhl1, Ankrd9, Stat3, Pfkm, S100a9, Aldh6a1, Mpc1, Klc1, Sgcb,
Cycs, Htra3, Gipc2, Cpt1b, Trappc13, Ccdc80, Ednra, Lamp2, Fzd5, Hhatl, Rps15, Tceal8, Acox1, Nedd4, Ybx3, Slc30a9, Isca1, Stard7, Psmb7, Tbca, Rps6, Rps20, RGD1564906, Copa, Cdc42,
Sdhd, Bri3, Grpel1, Dhrs7c, Atp5mc1, Rwdd4, Cisd1, C1qb, Hacd1, Fth1, Ccnt2, Rere, Akt1, Pmp22, Atp5mc2, Cd36, Fmc1, Churc1, Jam2, Fblim1, Bzw1, Mrpl16, Rps19, Rack1, Usp14,
Hnrnpf, Inpp5a, Mlip, Ttn, Cdk11bl1, Cd48, Morc3, Mgat3, Acta1, Rps3a, Plbd1, Rpl39, Hmga2, Cbr4, Trim5, Prdx1, Acadm, Timm23, Cebpd, Gars1, Ppp2r1b, Hspb6, Cpt2, Rexo4, Slc38a2,
C1qc, Get4, Efnb3, Rps8, Egln3, Phb2, Hk1, Mcrip2, Mfn2, Ccl6, Gsta3, Eef1b2, Echs1, Tomm22, Pacsin3, Tpm2, Tmed2, Cox7a2l, Rpl10, Tardbp, Fyttd1, Tspan3, Krcc1, Cox5a, Mtm1,
Emc10, Rpl10a, Selenof, Tmem14c, Decr1, Fkbp1a, Hspe1, Timm17a, Got2, Dnaja2, Dusp7, Pgrmc2, Ppp2ca, Sdhb, G0s2, Prodh1, Tmem82, Cpt1a, LOC690109, Lsm14a, Zfp330, Rhot1, Lamp1, Rps17, Slc25a3,
Tmem134, Slc25a20, Pacc1, Rab5if, Dst, S100a4, C1h19orf12, RGD1561181, Sec11c, Dcn, Ppp1cb, Bcas2, Itm2c, Hadh, Acsl1, Tnni3k, Ptpn11, Selenow, Trak1, Gdi2, Slc4a1ap, Abi3bp, Slain2, Mrpl53, Acaa2,
Btbd1, Ptgr2, Lsm5, Pgam1, Nfe2l2, Ivns1abp, Aqp7, Fam111a, Dnajb9, Hspa5, Rab11b, Atp5f1c, Tmem65, Eif4e, Npm1, Ccdc141, Acadl, Iftap, Cyp1a1, Mrpl28, Gyg1, Plat, Mccc1, Egln1, Hrc,
Vegfa, C1qbp, Schip1, Vdac2, Sugp2, Nrbp2, Nnt, Anp32e, Prkar2a, Fez2, Wls, Popdc1, Enc1, Eci3, Ciapin1, Tubb4b, Mrpl54, Psma1, Casq2, Rbm39, Atp5f1d, Cidea, Gnpat, Clk4, Cd74,
Fhl1, C1qa, Mgp, Hikeshi, Ankmy2, Selenop, Tmem126a, Clu, Dock9, Pacsin2, Cd63, Anxa5, Ltap1, Gpbp1, Hacd2, Rpl12, Trappc2, Abcb10, Nqo1, Sod2, Postn, Ube2b, Snrnp27, Gpr21, Pdia3,
Cavin1, Wdr83os, Srsf5, Atp5pb, Rpl6, RT1-Da, Dennd5a, Cops2, Mrpl18, Psma6, Nap1l4, Tns1, Atp5po, Gja1, Tpd52l1, Kank1, Glul, Sypl1, Ibsp, Sesn1

Down-regulated or lower (280):
Abra, Acads, Acadvl, Actn2, Adam10, Adamts1, Adamtsl4, Aifm1, Akr1a1, Akr1b1, Alas1, Alas2, Aldh3a2, Alpk3, Anapc5, Ap2m1, Apln, Apoo, Araf, Arf4, Arf5, Arhgap21, Asic3, Atf3, Atp1b1,
Atp5f1a, Atp5mf, Baat, Babam1, Babam2, Bag3, Bag6, Baiap2, Bckdk, Bmal1, Bsg, Btg2, Canx, Casq1, Cav1, Cavin2, Cavin3, Ccl5, Ccng1, Cd1d1, Cdv3l1, Chchd3, Chmp5, Chpt1, Chst10,
Ckm, Clic2, Cnn3, Coa5, Cog2, Col4a1, Col5a3, Col6a1, Col6a3, Coq7, Cox14, Cox17, Cox6a2, Crat, Cryab, Crym, Csrp3, Ctdsp1, Ctsd, Cuta, Cx3cl1, Dennd2b, Dhdds, Dlat, Dlc1,
Dnajc15, Dram2, Dsp, Dus1l, Dusp11, Dync1li2, Ehd2, Eif3h, Eln, Emc2, Ets1, Fahd2a, Fbxw5, Fhl2, Flna, Fos, Furin, Gadd45a, Gadd45gip1, Gclm, Gfm1, Gnb1, Gpx3, Grn, Guk1,
H1f0, Hao2, Hmgb2, Hnrnpk, Hrg, Hspa8, Hspb7, Ifrd1, Igfbp5, Immt, Inha, Ip6k1, Irf7, Irf9, Isg20l1, Itga7, Itgb1bp2, Ivd, Kcnk3, Kcnt1, Khk, Kiaa1191, Klf9, Klhl41, Kmt2b,
Lamtor1, Ldha, Ldhal1, Ldhb, Ldhd, Lgals1, Lmcd1, Lmod2, LOC685548, Ltbp4, Luc7l2, Lum, Macrod1, Mag, Man1c1, Map1a, Map2k5, Mapk8ip1, Marcks, Marcksl1, Mat2b, Mbd3, Mdh1, Mdh2, Mlycd,
Mmp15, Mrfap1, Mrpl17, Mrpl42, Mrpl9, Mrps35, Mrps5, Mybpc3, Myh9, Myl3, Ndufa10l1, Ndufa3, Ndufb10, Ndufb11, Ndufb5, Ndufb7, Ndufb8, Ndufs2, Ndufs6, Ndufv2, Nid2, Nipsnap1, Nit1, Nlgn2, Nme2,
Nomo1, Nptxr, Nr0b2, Nrep, Ntmt1, Nudt4, Ola1, Pabir1, Palm2akap2, Pcca, Pck1, Pcsk6, Pcsk7, Pdk4, Pdlim1, Penk, Pfdn1, Pgap6, Pgk1, Phospho1, Pitpnb, Pkp2, Pla2g5, Plec, Plxnd1,
Pmpca, Poglut3, Pola2, Ppa1, Ppp1r3c, Ppp2cb, Ppp3ca, Prc1, Prdx2, Prph, Psenen, Psmb3, Psmc2, Psmd11, Psme1, Ptpa, Puf60, Pxdn, Pyroxd2, Rab11fip5, Rab6a, Retreg1, Rhoa, Rhoc, Rnf10,
Rrad, Rsad2, Rtn1, Rtn2, S100a1, Sec11a, Sec31a, Septin4, Sert1, Shank3, Shmt2, Sirt5, Slc4a3, Smad5, Snn, Snw1, Sparc, Sparcl1, Srrm2, Srsf11, Stmn1, Tacr1, Tagln, Tcea3, Tcf4,
Tcp1, Tcp11l2, Tgm2, Tle5, Tln1, Tmcc2, Tmem256, Tmem50b, Tnfrsf12a, Tpm1, Tprg1l, Trappc2l, Trim72, Tsc22d1, Tuba1b, Txn1, Txnip, Ubqln1, Uck1, Ucp2, Ugp2, Uqcc2, Uqcrh, Vegfb, Vim,
Wbp2, Wipf1, Wsb2, Xirp1, Zeb1

Gene list: BW-723C86-50 mg/kg in Saline-Rat-Heart-5d
